CPC005 A549 24H-pac 1-10.0
Homo sapiens, Enrichr library LINCS L1000 Chem Pert

Set type: genes differentially expressed after treatment with a drug or compound
Resource: https://clue.io/

Up-regulated or higher (55):
- IFNW1 (interferon omega 1)
- ARHGAP19 (Rho GTPase activating protein 19)
- CD55 (CD55 molecule (Cromer blood group))
- GUF1 (GTP binding elongation factor GUF1)
- ZNHIT2 (zinc finger HIT-type containing 2)
- DLGAP4 (DLG associated protein 4)
- KCNJ12 (potassium inwardly rectifying channel subfamily J member 12)
- GALNT10 (polypeptide N-acetylgalactosaminyltransferase 10)
- ABCA4 (ATP binding cassette subfamily A member 4)
- APOA1 (apolipoprotein A1)
- TBC1D1 (TBC1 domain family member 1)
- ITGA8 (integrin subunit alpha 8)
- ISYNA1 (inositol-3-phosphate synthase 1)
- ATP6V0E1 (ATPase H+ transporting V0 subunit e1)
- PPFIBP1 (PPFIB scaffold protein 1)
- PLA2G2E (phospholipase A2 group IIE)
- LSM14A (LSM14A mRNA processing body assembly factor)
- DTX2 (deltex E3 ubiquitin ligase 2)
- ABR (ABR activator of RhoGEF and GTPase)
- CBLL1 (Cbl proto-oncogene like 1)
- CAPN10 (calpain 10)
- COL4A3 (collagen type IV alpha 3 chain)
- CDC14A (cell division cycle 14A)
- DPT (dermatopontin)
- TALDO1 (transaldolase 1)
- ALMS1 (ALMS1 centrosome and basal body associated protein)
- MARS1 (methionyl-tRNA synthetase 1)
- IPPK (inositol-pentakisphosphate 2-kinase)
- NPR2 (natriuretic peptide receptor 2)
- CCDC25 (coiled-coil domain containing 25)
- PRR14 (proline rich 14)
- NR3C1 (nuclear receptor subfamily 3 group C member 1)
- TANC2 (tetratricopeptide repeat, ankyrin repeat and coiled-coil containing 2)
- APOBEC3G (apolipoprotein B mRNA editing enzyme catalytic subunit 3G)
- CYP2W1 (cytochrome P450 family 2 subfamily W member 1)
- GHR (growth hormone receptor)
- PGAM1 (phosphoglycerate mutase 1)
- ARIH1 (ariadne RBR E3 ubiquitin protein ligase 1)
- IGHM (immunoglobulin heavy constant mu)
- HOOK2 (hook microtubule tethering protein 2)
- KRT8P12 (keratin 8 pseudogene 12)
- BRD3OS (BRD3 opposite strand)
- FAH (fumarylacetoacetate hydrolase)
- SUB1 (SUB1 regulator of transcription)
- KCNQ2 (potassium voltage-gated channel subfamily Q member 2)
- RELB (RELB proto-oncogene, NF-kB subunit)
- ASPN (asporin)
- CPSF7 (cleavage and polyadenylation specific factor 7)
- ADAMTS8 (ADAM metallopeptidase with thrombospondin type 1 motif 8)
- CD40 (CD40 molecule)
- RERGL (RERG like)
- KLHL27 (kelch like family member 27)
- APOOL (apolipoprotein O like)
- ZNHIT6 (zinc finger HIT-type containing 6)
- AKAP9 (A-kinase anchoring protein 9)

Down-regulated or lower (21):
HCG4B, ATF4, SLC29A1, ANKRD36BP2, TMEM109, OPLAH, PTGER4, NALF2, RNASEH2A, C2, CCNF, ZNF821, PLXNA1, CDK2, BCAT1, DHRS2, PLSCR2, HLA-DRA, ADCY2, ZNF83, MELK
